# AGAP3

Organism: Homo sapiens
Source: Harmonizome dataset CM4AI KOLF21J CRISPRi Gene Perturbation Atlas
Set type: gene perturbation
Association: gene-gene perturbation associations by differential expression of gene A following perturbation of gene B
Measurement: gene expression by RNA-seq

ArfGAP with GTPase domain, ankyrin repeat and PH domain 3.  (NCBI Entrez Gene Database, 116988)

Increased expression (217):
PCDHA7, GUCA1C, SIX6, HMGCLL1, SLC6A19, INHBC, CARD16, USP26, COLEC10, SCG2, SLC22A10, TBX20, SECTM1, ACTL10, OR5H2, LIPC, ATP13A5, PTTG2, ELAVL4, CPNE6, PRB1, SERPINA11, TXNDC8, TNNI2, PTGER2,
CPB1, CX3CR1, SOWAHB, OC90, COPZ2, TMEM121, NPIPA8, OR51T1, GUCY2F, SPRR1B, WNT3A, DDT, CCNB3, LRRC55, FFAR4, PAX6, PAX7, SPINT3, KCNRG, TAS2R10, LOC124906892, CHCT1, ELOA2, MSANTD5, H3-5,
AARS1, ZAR1, ROPN1B, RAX2, CLDN14, GSTT4, H2AC1, SPMAP2L, PNMA6F, IRF2-DT, PRRT1B, LOC124902436, SMIM45, GNG5B, GLYATL1B, MUCL3, STX11, FIMP1, TPP2, POLR2D, ANXA13, FCGR2B, CLIP4, GAPDHS, CLDN2,
STAR, TUBA3D, DMP1, TACSTD2, DMBX1, OR1C1, ARL14EPL, CSAG1, TUBA4B, CCDC42, S100B, KCNT1, KLRF1, PDE1B, OASL, LGALS4, LRRC31, TFAP2A, FNDC8, CCL27, KCNK4, GRIN1, RGSL1, ZNF541, MAMDC4,
LRRC32, CTRB1, SPRN, MFNG, MAP3K19, GRAPL, SNTN, MLC1, NPAS4, FITM1, ACKR3, NIPAL4, AKNAD1, ALDH3B2, ZIM2, RGS4, TCAP, DCT, ALDH3A1, POU4F1, KCNA1, CASQ2, DLX3, PDCD1LG2, ARL13A,
CGB7, CYP26B1, ANKS4B, SST, BCL2A1, PTPN20, ITGA11, CFAP61, TMEM255A, TSHZ1, RNASE6, TTC36, MMP10, OR6B1, APOA5, MNX1, CEACAM21, OPN1LW, FGF6, ETV2, NKPD1, THSD1, FOXO3, CHRNB3, HTR4,
GPAT2, ABCA4, TFIP11, RTN2, TARBP2, KCNAB1, KIFC1, AGMO, AMDHD2, KMT2A, PRMT2IP, DUSP19, ORC4, AFG2A, SOS1, BRICD5, RAMP3, ZNF691, UTP4, PRKAR1A, IGF1R, SMG7, TSPAN10, MOCS2, MACROD2,
THAP10, MFN2, ROM1, GYG2, GUCY2D, DISP1, DUSP14, XPO7, PRDM4, SUPV3L1, UBTF, ZDHHC24, SEMA5B, ASIP, ASXL1, UBE2V1, MUC16, SMDT1, KCNMA1, CHMP2A, ZNF709, GLRA2, ASPM, FAM171A1, STK38,
TMEM260, PRPF38B, LRRN1, GALNT13, CMKLR1, FASTKD2, IVD, ZNF654, SNAP29, RTCA, KCNMB2, DPYD, TMTC3, PDE4A, PDLIM4, DYNC1H1, CCDC88C

Decreased expression (76):
A4GALT, LIMCH1, NPR1, TMEM144, GCA, LRRC58, PLCB4, E2F2, OR2AG2, PTH2, SHCBP1L, SCIN, TSC22D1, CR1, MIXL1, CD1D, CFAP141, ENPP6, CES3, TLR7, KLK14, HIKESHI, JPH2, OPTC, DCLK3,
ALPK1, CYP2A6, KCNN4, PCDHGA1, CEND1, SULT2B1, TEKT5, ZNF835, USF1, ATP5PF, CTSK, CEP89, KASH5, BIRC2, PLS1, TMEM147, EFCAB14, RNF126, APOO, HADHB, NINL, TRMT44, ZNF730, TAFA1, GTF2A1L,
SLC1A6, EFNA2, CSNK1D, KCNC1, CLIP3, GZF1, SLC27A4, PAQR4, MCOLN3, RAB24, SYT16, ASPG, C2orf15, PHF12, RIMS1, TRAPPC4, SCAF1, DMXL2, ARMCX2, SDR39U1, AGAP3, LETM1, SCAF8, POLR1F, SUN1,
HCFC1
